Silenced gene: CPNE1
Species: Homo sapiens
Database: CM4AI KOLF21J CRISPRi Gene Perturbation Atlas, Harmonizome

Up-regulated genes (246):
ACTL10, ADAM18, ADH1A, AGTR1, AKAP9, ALG12, ALOX5AP, ALOXE3, AMPD1, ANXA1, ANXA10, AOC3, APCDD1L, APOBEC3A, APP, ARHGAP40, ARMH2, ASB15, AZGP1, C1orf105, C1QL3, C6orf58, C7orf57, CABP4, CACNG3,
CALHM1, CALHM4, CALML5, CASD1, CASP4, CATSPER1, CAV1, CCDC154, CCNP, CD28, CD6, CDC14A, CDH17, CDHR5, CEBPE, CELA2A, CHIT1, CHM, CLIP3, CLRN2, COL2A1, CRHBP, CT55, CTXND2, CXCL2,
DCPH1, DDIT3, DDX53, DHX33, DMTN, DSPP, EEA1, EFCC1, EXOC1L, F2RL3, F8A2, FAM221B, FANCD2OS, FBXO28, FGR, FMR1NB, FRG2C, FXYD2, GABRB2, GALK1, GALNT13, GARIN6, GCOM1, GGN, GLIPR1L2,
GLYATL3, GNRH2, GOLGA6D, GOLT1A, GPR35, GPSM2, GRP, GRPR, GSG1L2, H2AC1, H4C14, HAO2, HBG2, HCN1, HDC, HES4, HHATL, HLX, HNF1A, HPGDS, IQCB1, IQCF1, ITGB2, ITGB3, ITIH2,
KAT5, KCNA7, KCNJ9, KCNK4, KCNS1, KRT80, LACTBL1, LCN15, LMTK1, LORICRIN, LPAR5, LRBA, LRP1B, LY6L, LY6S, MAGEB1, MAGI1, MAJIN, MDGA1, MFAP5, MMAA, MORN5, MPP4, MS4A13, MS4A15,
MTCL2, MTTP, MVP, MYEOV, MYH7, MYH8, MYMK, NAA25, NDP, NDST4, NKX6-1, NOTCH2NLB, NR5A1, NRG1, NT5C1B, NUGGC, NUTM2B, NUTM2G, NXNL1, NXNL2, OR2A5, PATE1, PAX3, PCSK7, PDE6A,
PHAX, PHGR1, PIGM, PKD2L1, PLA2G5, PLET1, PLPP6, PNPLA5, POTEF, POTEM, PPARD, PPP1R27, PPP2CA, PPTC7, PRB4, PRKG1, PROM2, PRR35, PSG8, PTGFR, PTGS2, PTP4A3, PTPRC, PTTG2, RAB44,
RAG1, RAX2, RETNLB, RFPL2, RLBP1, RNASE9, RNF148, ROPN1, RPL10L, RRAD, RUMY2, SDE2, SERPINB8, SERPINE1, SETD6, SH2D6, SLC13A2, SLC17A3, SLC24A1, SLC26A9, SLC28A1, SLC2A5, SLC5A9, SMIM30, SNX18,
SNX5, SOX1, SP6, SPACA3, SPOCK2, SPRR2E, SRA1, SRC, STAP1, SUPT20HL1, SYT12, TAS2R1, TBR1, TBX21, TCN1, TCP11, TEX101, TEX13D, TEX19, THAP4, THBS3, TLR1, TMC3, TMEM132E, TMEM218,
TMPRSS13, TMPRSS4, TMPRSS7, TRARG1, TRDN, TREH, TYR, UBE2NL, ULBP1, USP3, UTS2B, VSX1, WDR4, WFDC13, WFDC8, WNT3, WNT9B, XCL1, ZC3H11C, ZNF343, ZNF726
